# BRD-K08463963_-666_A375_6.0_h_10.0_um

Organism: Homo sapiens
Source: Harmonizome dataset LINCS L1000 CMAP Signatures of Differentially Expressed Genes for Small Molecules
Set type: small molecule perturbation
Association: gene-small molecule associations by differential expression of gene following small molecule perturbation
Measurement: gene expression by L1000 assay

Increased expression (38):
1060P11.3, ATF3, BAG3, BTG1, BTG2, CADM1, CCL4, CEP15, COCH, DNAJB1, DUSP1, EFEMP1, EGR1, EGR3, FOS, FOSB, GADD45B, HBB, HSPA1A, HSPA6, HSPH1, ID2, IER5, IGFBP5, JUNB,
KLF4, NR4A1, PBX3, RGS2, RHOB, SCG5, SGK1, SPINK1, SRSF7, TARP, TIMP3, TPD52, ZC2HC1A

Decreased expression (17):
AKR1C3, BLVRB, CDH3, CSTA, IMP3, NAT1, NPY1R, NQO1, POLE3, POU2AF1, PSPH, RETREG1, S100A8, S100A9, SCAND1, SLC7A11, TFPI
